Organism: Rattus norvegicus
Source: Enrichr library DrugMatrix
Set type: genes differentially expressed in rat or human cells and tissues after a compound
Resource: https://ntp.niehs.nih.gov/drugmatrix/

Up-regulated or higher (309):
Abcc1, Abi3bp, Acp5, Acta2, Adgre5, Adsl, Aif1, Ak3, Akap17a, Aldh3a2, Ankrd13c, Anxa1, Apoe, Arf4, Arhgap4, Arhgap45, Arhgdib, Arhgef3, Arl5c, Arl8b, Arpc1b, Arrb2, Atp1b3, Atp5f1c, Atp5f1d,
Atp5mc1, Atp5mc2, Bin1, Bri3, C17h6orf62-ps1, C1qb, C1qbp, C1qc, Cav1, Cblb, Ccdc12, Ccdc47, Ccl6, Ccnt2, Cd37, Cd44, Cd48, Cd53, Cd63, Cd74, Cd8a, Cdc42, Cdc50a, Cdv3l1, Cept1,
Cert1, Cfl1, Clec4a3, Clic2, Clps, Clta, Clu, Cnp, Copa, Coro7, Cotl1, Cp, Cpa1, Creld2, Crlf3, Csrp1, Cstb, Ctrl, Ctsh, Ctss, Cxcl10, Cxcl12, Cycs, Ddx21, Ddx50,
Ddx6, Degs1, Dnaja2, Dnase1l3, Dock8, Dsp, Dstn, Dynll1, Dyrk2, Ece1, Eef1b2, Eef1g, Eef2, Eif3h, Eif5b-ps1, ELA2, Entrep3, Etnk1, Ets1, Evi2a, Fcmr, Fmnl1, Fnbp4, Fth1, Fundc1,
Gabarap, Gdi2, Gmfg, Gngt2, Gpsm3, Gspt1, Gsta2, Hck, Hmga2, Hmgn3, Hmox1, Hnrnpa1, Hnrnpf, Hopx, Hsbp1, Hspa5, Hspa8, Iah1, Id3, Ifngr1, Il16, Il1b, Il2rg, Inpp5b, Inpp5f,
Irf1, Irf2bpl, Irf5, Irf7, Itgb2, Jak3, Jchain, Kcna2, Pnp, Laptm5, Lck, Ldhal1, LOC100910973, LOC120101643, LOC498277, LOC641523, Lrg1, Lrrfip1, Ltbp4, Ly86, Lyz2, Man2c1, Marcks, Mast3, Mau2,
Mfge8, Mgp, Mif, MOBKL2B, Morc3, Mpnd, Mrfap1, Myadm, Mycbp2, Myh9, Nek9, Nherf1, Ninj1, Nisch, Nme2, Nop53, Notch2, Npm1, Npy, Nr1h3, Nubp1, Oas1k, Ogt, Ola1, P4hb,
Pabir1, Pcbp1, Pcolce, Pdia3, Pecr, Pgam1, Pgk1, Pik3cd, Pkn1, Pla2g1b, Plac8, Plcg1, Plcg2, Pon2, Popdc2, Ppp2cb, Ppp2r1b, Pqbp1, Prex1, Prkd2, Prkd3, Prr13, Psma1, Psma4, Psmb4,
Psmb9, Psme1, Psme2, Ptcd3, Ptpn18, Ptprc, Rab11b, Rab27a, Rab29, Rab3ip, Rab5if, Rac1, Rack1, Ranbp9, Rasa3, Rbm3, Rbm39, Rere, RGD1561181, Rhog, Rnasek, Rnaset2, Rnf130, Rpl10, Rpl10a,
Rpl12, Rpl29, Rpl32, Rpl39, Rpl6, Rps11, Rps15, Rps19, Rps20, Rps5, Rps6, Rps7-ps20, Rpsa, Rrbp1, RT1-Da, RT1-DMb, Rtl8a, S100a4, Sash3, Sec11a, Secisbp2l, Selenop, Selenow, Septin1, Septin9,
Serp1, Serpinb9, Sh2b2, Sh3bgrl3, Shisa5, Slc25a3, Slc25a36, Slc38a2, Slc40a1, Slco2b1, Smap2, Smim7, Snn, Snrpb, Snrpel1, Son, Sp110, Sp140, Spcs3, Sptbn1, Srrm2, Srsf11, Ssr2, Stk38, Strn4,
Swi5, Sycn, Tagln, Tagln2, Tardbp, Tcf7, Tgoln2, Tln1, Tmed2, Tmed9, Tmem97, Tnip1, Tnrc6a, Tpm4, Tram1, Trim27, Trim5, Trir, Tsc22d1, Uba2, Unc93b1, Use1, Vcam1, Vdac3, Vegfa,
Vps72, Vrk3, Vsir, Wdr1, Wipf1, Ybx1, Ybx3, Zcchc7, Zfp36l1

Down-regulated or lower (291):
Prph, Gpcpd1, Zbtb7a, Numa1, Eln, Anp32e, Ran, Fcf1, Polr2i, Usp7, Atp6v0b, Rfc3, Cdca8, B3GNT1, Rpl23, Tcf19, Med25, Prc1, Sars1, Psmb7, Sae1, Hmgb2, Rpf2, Kifc1, Myh11,
Rhoc, LOC366772, Dusp2, Prps1, Nme1, Ctbp1, Nfe2, Rrm1, Chst10, Mmp2, Usp32, Abtb1, Mkrn1, Arl6ip5, Cdc45, Bckdk, Prg2, Ptpn6, Gadd45a, Sparc, Pitpnm1, Eif2s1, Rps10, Fbxo7, Tmem38a,
Mpst, Tmem50a, Kmt5a, Fcgrt, Arhgap21, Sod1, Eif5, Isca1, Tnpo3, Ptprj, C1qa, HIST1H4B, Rec114, Guk1, Dhrs11, Fgf9, Mrpl28, Rps3a, Fam174a, Mcm5, Prf1, Ube2b, Psmc4, Ppp1r9b, Smad5,
St3gal5, Arf5, Pmvk, Babam2, Urah, Tor1aip1, Gins1, Tbca, Sub1, Dusp11, Cbx5, Rabl6, Arhgap11a, Phb2, Tubb5, Emb, Pom121, Sert1, Txnip, Mrps33, Lamp1, Utp3, Puf60, Ubqln4, Ifrd2,
Zfand6, Kgd4, H1f0, Kcnn4, Rps17, Hdac1, Ints14, Hbs1l, Alad, Calm3, Actl6a, Pts, Ypel4, RGD1564906, Ncaph2, Sumo3, Fn3k, Rgs12, Kel, Dhrs1, Anp32a, Asns, Abcb6, Abcb10, Alas2,
Hmbs, Nlgn2, Spc24, Ctla2a, Dnajc15, Tmem256, Tfrc, Ucp2, Hk1, Mmp14, Haus4, Bles03, Gtpbp2, Atp13a1, Gata1, Bcas2, Rnps1, Ibsp, Mybl2, Glul, Tacr1, Rassf5, Gypc, Nptxr, Ubl4a,
Zfp36l2, Lgals3bp, Zfp219, Zdhhc16, Kat2b, Vdac2, Stmn1, Atosb, Ndufb8, Cyb5a, Cenpt, Brd7, Cggbp1, Lyl1, Ndufb11, Phospho1, Fancd2, Xpo7, Rapsn, Ube2l6, Ttn, Lmo4, Rbbp7, Fcna, Urod,
Psma6, Orm1, Nxt1, Snx3, Supt16h, Nedd4l, Hemgn, Rai14, Psmd13, Cep85, Adora3, Map2k5, Nup210, Syk, Maf1, Smox, Rbm17, Bach1, Cdk1, Dlgap5, Dctpp1, Zmat2, Timm13, Lzts2, Tuba1b,
Trak2, Sf3b2, Galnt2, Racgap1, Mbd3, Mpp1, Tarbp2, Oasl, Cdr2, Khk, Glod5, Acly, Rnf19a, Minpp1, Mdc1, Srd5a3, Mob2, Gpatch8, Dennd4b, Ypel3, Wbp2, Psmd4, Pck2, Flna, Stmp1,
Pbx3, Arap1, Rsad2, Bcr, Tubb4b, Ap2m1, Psmd9, RGD1563521, Creg1, Fzd5, Rarres2, Slc7a1, Fech, Rnf10, Tmem14c, Cops4, Lig1, Spon2, Npc2, Fip1l1, Gda, Trappc1, Sdhb, Atp5mc3, Furin,
Ints13, Ptpa, Rela, Mtmr10, Incenp, Mknk1, Tprg1l, Carhsp1, Cops6, Nup93, Ppp1cb, Dnajc9, Gatad2b, Mki67, Arl4a, LOC682217, Atg101, Ca2, Dut, Bacc1, Psme4, Tmcc2, Wscd1, Tmpo, Mogs,
Ckap5, Prdx2, Per1, Ldha, Ccna2, Cpeb4, Dot1l, Rbm8a, Cdkn2c, Ccng1, Csde1, Banf1, Bnip3l, Anapc15, Macroh2a1, Kntc1

Gene set: Noscapine-570 mg/kg in CMC-Rat-Spleen-5d
